Gene list: AD-16-HL96_0.1uM (part 1 of 2)
Species: Homo sapiens
Database: Harmonizome dataset NIBR DRUG-seq U2OS MoA Box Gene Expression Profiles
Description: Dose=0.1uM, Nannocystin A, Elongation factor 1 alpha 1 inhibitor targeting EEF1A1 (Novartis, 132087316)
Link: https://pubchem.ncbi.nlm.nih.gov/compound/132087316
Set type: drug perturbation
Association: gene-drug perturbation associations by differential expression of gene following drug perturbation
Measurement: gene expression by RNA-seq

Increased expression (2969):
CD300LB, IGFBP1, ATF4, CD300A, TKTL1, FAM110A, SLC3A2, PXDNL, HLA-A, ENAM, UPP1, BATF, SNAPC1, TERT, NR1D1, OTOP2, SCN4A, GET4, PLD6, ERVW-1, SQSTM1, SEMA4A, MUC2, EGR4, HLA-B,
TNFRSF12A, NFKBIA, RNF39, IL32, TNF, TRIP6, APOBEC3B, PIM3, EIF1, NFKBIE, HRH3, NEURL3, PRR20G, TPSB2, UTS2B, C6orf58, CXCL8, LPAR6, PPP1R15A, ACTN2, STMN4, FOSB, PPIF, MYH7, MYH6,
ATP6V0B, PEA15, VGF, HLA-E, IRGM, CREB3L4, HHATL, IL1A, USP36, EGR2, VCX2, MAFF, SCG2, BEST4, SLC25A21, CLIC1, RELB, SH2D4B, ATP6V0C, SLC12A7, RNF10, EGFL7, PHLDA2, CXCL3, ARF4,
SMPD3, CIART, NFKB2, EMP3, IER2, CSF3, AUP1, EIF5, SELENOM, DDIT3, OR2B6, HLF, PTGS2, IL23A, BTBD17, OSER1, SERTAD1, SRRT, BUD31, RERGL, CHGA, ZNF655, DHX9, CLCNKA, TCEAL7,
PCID2, MTMR14, ITGAM, BEX2, CHRNB2, DAGLB, NFKBIB, CAMKV, UNCX, RNASEK, PLK5, SLC6A3, OAZ2, SRSF3, GDPD5, PTPMT1, SPHK1, MAP2K3, DNAH17, RBM4, HSD17B4, SNX8, ZFAND3, TFE3, RAMP3,
SETX, SDC4, NPPB, JUN, CSRNP1, TEF, PER1, TOM1, SAP30BP, MAP1LC3B, WBP2, FAM53C, DCDC2C, LRRC37B, SCRT1, UBC, DDX39A, IL11, CLVS1, BAG1, RHBDD3, TNFAIP3, MED13, TRA2B, SLC25A22,
CA3, SLC39A1, POTEJ, ANO9, IL33R, RNASE7, PNPLA2, YIPF3, EPHA2, GRINA, TRPV3, PSMD7, EMC9, LSR, DNAH10, PIP4P1, TNFRSF10B, YY1AP1, HPS1, DNAH3, ADNP2, TARDBP, ERO1B, ZFAND2A, SYP,
GADD45A, AP5Z1, TSPAN2, ZNF207, KPNA2, PASD1, SLC22A1, DDX10, TMEM205, NGFR, FRG2, B2M, NXF1, RELT, GCNA, SYNGR2, KIFC3, SRP68, MAFG, NFKB1, GPN2, BRD2, SLC6A8, ABL2, SLC20A1,
PUF60, TNIP1, GALE, PDRG1, NOL4, DAD1, RBM39, SEC14L2, UBAP1, GPR176, CCNB1IP1, FOXJ2, ATP6V0D1, GOLGA7B, CDC42EP1, SCAMP3, MAD2L1BP, ATP6V1D, STRN4, TMEM151B, COL11A2, LPA, CYTH2, IL6ST, AIMP2,
MCL1, MYO5B, CHKA, KIAA1191, TENT5B, ATG3, EPC1, PRMT1, METTL22, CYLD, RBM8A, ARVCF, STX3, KRT7, ZNF622, COXFA4L3, LTAP1, VASP, AKAP8L, OVGP1, DISP3, TRAF1, PLA2G4C, NOL7, PIP5K1A,
RBM5, YBX3, CSNK1D, DDX39B, RSRC2, NASP, LGALS3, SLC30A1, TAF4B, STK40, CRABP2, ZBTB17, HBP1, DGUOK, HDAC5, MMP19, TNFRSF9, ANKRD54, PITPNB, ARL14, LAMP1, SF3A1, CREB5, SLC9A9, FSTL4,
RNF5, DLGAP2, CPEB1, CLCN6, RASA4B, FOS, COLEC11, LAMB3, CCNL1, GTPBP1, SUPT6H, TMA7, TMBIM6, FOSL1, SRSF7, TAF1D, ACIN1, SLC38A1, GRHL1, RHBDD2, NTMT1, IL34, EIF4A2, PNO1, RNF115,
RHOB, ENO3, VSTM1, CLTB, EIF3J, POMZP3, CDV3, AEN, N4BP3, CLN6, PIH1D1, CIAO2B, SEC14L5, IL6, CEP95, PER3, CLU, HEXA, AJUBA, KLRC2, CLDN6, DYNC1LI1, UFD1, INSC, CYP1A1,
PSME2, ATG101, PHF24, EGR1, KLRC3, FLCN, DAZAP2, SYT5, IKBKE, ARL8B, ABCC9, CGGBP1, UBXN1, WASHC2A, SLC25A25, PHKG2, SYS1, JMJD6, YPEL4, BCL3, RRP12, TOR1AIP2, CDO1, PRDM16, GTF2H1,
LSMEM1, SPAG9, GRSF1, ASXL1, HIF1A, TBC1D10A, RNMT, LUC7L, CNBP, SLCO1B1, ATG4D, CNTNAP5, RIPOR3, TJAP1, SMURF1, UAP1L1, ACD, EWSR1, YPEL5, TEX10, GABARAPL1, EID2, PPY, UBQLN1, GMNN,
CYSTM1, PATL1, HMOX1, BIK, ARC, TMX2, LGALS8, LGMN, ALOXE3, TMEM198, LPIN2, SERF2, SLC16A6, CFAP69, LY6K, ATG12, MAPK10, CFAP20, RAET1L, BHLHE41, WWC1, NCOA3, RAB10, AFTPH, ILK,
CHD4, BIRC3, SERINC3, CTSA, USP21, BAIAP2, GDI1, PRKAB1, RASSF1, SARNP, KHDRBS3, PI4KA, AFF4, WASF2, FNTA, PRR14, EFNA3, GFI1B, ENSA, KRT80, SF3B1, STXBP5L, HSPB8, SLC39A9, AREG,
SBNO2, FTL, YTHDF1, NRBP1, POFUT2, GBP2, CREBRF, COPS3, RND1, CHGB, ACKR4, PVR, LACC1, GOLGA4, CAMK1G, FAM91A1, DUSP2, SYNGAP1, ZFP36, EIF2B2, KLF15, ANKLE2, DAND5, EP300, MBD6,
PPP1R11, TPX2, TFG, AVPI1, NR1H2, TRPM2, PCMT1, SACK1G, OPTN, MAX, ATP6V1H, BCR, COL12A1, AHCYL1, TMEM225B, NDRG1, CHIC2, RBP5, GPANK1, CRB3, RNF167, YIPF4, SMOX, IFRD1, CDC37,
ZNF165, VPS11, ATP5PB, COX17, SRF, GPN1, INO80, YTHDF2, SEC61G, NSMCE2, WHAMM, MUC5AC, ITPR2, PARD3, HSPA14, PQBP1, DDX27, DCAF8, ATP6V0E1, GALNS, AATF, ZMIZ2, PIK3IP1, CWC25, SLC5A6,
ABCB1, MYH2, RNF121, CD164, KIF5B, SON, IRF1, SLC39A14, CYFIP1, SCAF1, ATXN2, CCDC174, ZPR1, HPS4, RNF181, BCKDHA, TCN2, NUMB, TGIF2, PER2, TP53BP1, DCP1A, CSNK2A2, WAC, BZW2,
AGO1, NBAS, AGFG1, B3GALNT2, PGF, MCFD2, PLGLB2, PDPR, ANKHD1-EIF4EBP3, BTG3, MTCH2, SLC31A2, TINCR, ZC3H12A, ARFGAP1, PUM1, PSEN1, ATP9B, AKT1S1, BCL10, HLA-C, MYL12A, TAF13, VCL, FN1,
NID1, TSPYL2, ATF3, UBAP2, WDR45B, NOXO1, SIRT7, ATP6V1G1, NOTCH2, TRMT11, GOLGB1, FGF1, YAF2, RCN1, ARL9, SRSF2, NLRP4, GCAT, STX5, AP3D1, ZNF316, SPAG1, LETM2, CD163L1, BCL11B,
RYR2, POM121, MS4A4A, TOMM34, FXYD2, ADGRE5, CSAG3, C11orf58, CNOT6, YIPF6, SAMD4B, HCN1, TCF21, GPRC5C, RNF114, NCKAP5L, RAB13, STK11IP, DDX42, CLK4, CPNE1, NBPF15, DUSP8, CEP76, ADAMTS17,
SLC2A8, TXNIP, SNX1, OTUD5, LIN37, UVRAG, TSC22D1, RRAGC, MYSM1, VAV1, CUTA, UTP3, OSGIN1, PPP1R1C, SCAF4, APLP2, DR1, GLIPR1, FXR2, HELQ, IFRD2, GSK3A, RHBDF1, ZFYVE27, PPP1R2,
TCF25, PTX3, WDR26, GOLGA2, NPIPB5, NBR1, NAIF1, ZNF697, KRT10, TRPV2, KDM4C, RPRD2, DAPK3, UTP4, DGAT2, CNOT1, LMAN2L, NKIRAS2, SKP1, IL4I1, DMAP1, CA2, RPS6KB2, POLR3C, GNS,
PPP1R10, SETD5, CHRNB1, NOP58, RBM15B, SEC61A2, WDR25, MUS81, CDKN3, SPNS2, SLC9A1, FRMD6, NOTCH2NLC, FGFR1, DRC5, TXNL1, ZSWIM8, ALPK3, PLIN5, ZNF335, SLC5A10, SLC9A8, NAT8, NOP2, RPN2,
PLEKHG3, PDCD6IP, FSTL3, C1orf50, GET3, KBTBD2, ATXN7L3, ITGA5, CHMP2B, ZNF609, NCOR1, OVCA2, DDX19B, HNRNPH1, EPCAM, BFAR, CDC14A, ZFYVE1, TXNL4B, PDLIM2, CALHM4, RANBP10, MLF1, IP6K1, ARHGAP10,
FNIP1, CD59, SUPT7L, ATP8B3, CYTH4, MEPCE, BCLAF1, EIF3G, DELE1, CYB5R1, KDM7A, CD83, POLR2A, ZNF555, TMEM222, KDM5C, COL17A1, NKAPD1, PILRA, RAD9A, ZNF844, ICAM1, DHRS2, SAT2, RPF1,
PLEC, RSPH1, SYNE1, DNAJC2, BUD23, PROX1, HNRNPC, TIAL1, BRAF, RMC1, SERINC1, PPFIBP2, TUFT1, SNAPC4, SLAMF7, DOHH, FRG1, PRDM11, CARD10, BAZ2A, CERS6, NR1D2, EFNA1, WSB1, SCPEP1,
PINLYP, SRSF10, DUSP12, EREG, GPBP1L1, CLCN7, GPHRA, AP3B2, LINS1, TINAGL1, UBXN6, ZKSCAN5, CASC3, FUBP1, SPTBN1, NANS, FAM167A, SRSF11, NT5DC4, UBE2Q1, HNRNPH3, BMP2, EMC3, COQ6, TBC1D22B,
ZC3H11A, MEF2D, ECD, IL6R, OGA, PRPF38B, GLS2, CCDC181, MUC12, TOR1B, CRY2, DIAPH1, ABCA13, DNAI1, ABHD16A, PPP2R3C, SLU7, FIP1L1, CA8, CDKN2AIP, GULP1, MPV17, GPATCH8, SLC12A4, ABCF1,
SAAL1, ARID4B, MFSD12, CYP4F3, STX11, BCL9L, CPLX1, NECAP2, GPR3, TNPO2, ZFYVE26, TAPBP, RBM22, YME1L1, POLR3A, CRKL, COL28A1, SHBG, KAT7, CSF1, RIOK3, BNIP3, RFXANK, GGA2, MAFK,
MRPS31, CDK7, SLC2A3, PHF1, DUT-AS1, NPC1, LMBR1L, AXL, SUPV3L1, HBS1L, GALR2, FSD1L, EAF1, SAMD4A, PYCR2, ZNF79, MTCH1, PLOD3, NMT1, SLC44A3, VXN, RIMS2, RNGTT, USP22, RNF103,
BAIAP2L1, ETV7, BTAF1, IPPK, PHACTR4, KATNA1, SLC35A2, PRKCG, PAIP2, MAU2, WBP11, ACTC1, RDH8, LCAT, C6orf62, MAGEA12, TOE1, KLF10, ADM, PSPC1, PHLDB3, NEK9, FAT3, POU2AF1, ZFP41,
RRP9, CEP72, MXI1, MIGA2, GPR108, ZNF410, CREBBP, PIEZO1, HPX, SBDS, PHTF1, GOLGA8A, BRSK1, IGF2R, SLC26A6, ARL14EPL, PSMD14, MMADHC, ARRDC4, KPNA4, DUSP3, GABBR1, ARID5A, GPR137B, MANBAL,
GDAP1L1, PRH1, IP6K2, RIMKLB, ATG13, OSBPL2, ITSN1, KDM6B, NOSIP, DERL1, CBARP, HELZ, DCUN1D5, SCYL1, ATG2A, TM7SF2, HLA-G, CNOT10, APLF, SCAF11, AP1G1, EPB41L5, UNK, RNF40, REL,
UTP14A, HOXA5, CTNNAL1, CCDC50, FHAD1, NFYC, SLC35B1, PPID, ABCG2, HCCS, CD82, AADAC, ERN1, BRD9, TMEM190, AKIRIN1, IKZF5, TBL2, TM2D1, PLEKHM1, NUAK2, NR4A1, PARP6, PTGS1, COL5A3,
FYRD1, CCL4L2, MARK3, KDSR, CDKL3, CALN1, POGZ, FAM117A, LPXN, CD22, PARP11, COQ10B, MAPK8IP2, AKR1D1, MAP1LC3B2, SLC35F2, CIRSR, ZNF10, KLF7, GYS1, TMEM86A, PAGE2B, MDC1, GPS2, ZNF317,
TOMM20, SFPQ, FRG2C, ANAPC7, CERS2, SETDB1, AAMDC, S100A13, ZNF57, PSMD6, FURIN, CGRRF1, NPIPB7, RUNDC3A, BRD1, BTBD1, AEBP2, INTS6, SRSF1, TMEM185B, RAB1B, MYT1, TLK2, DNAJB5, PI4K2A,
PLK3, TAF2, NT5C2, NOL6, KMT2E, CTDSP2, SNAI1, HDAC9, TRIP4, SELENOS, ODR4, PPP2CA, LSM1, PHF23, RRN3, EML2, SPTLC1, SAV1, SNX16, SLC43A2, PANK2, AASS, HSF2, DOLPP1, GMEB2,
HMG20A, MTRF1L, RSPRY1, ARID3B, PNRC1, EHD1, LPGAT1, APPBP2, DRC10, MECP2, NOTCH1, ZKSCAN1, TTC9B, EIF1B, HUS1, PEX7, NELFA, DPM1, NFRKB, GNGT1, SLC30A3, IFT57, ETNK1, MAP3K9, SLC35G2,
DSCAM, TEPSIN, SULT1A4, SLC25A17, SMG7, MUL1, LANCL2, TMCO1, WRAP53, FAN1, NAPSA, SLC9D1, UBIAD1, MRPL51, FAM222A, DNAJA2, MPP3, SLC38A7, ABAT, CCDC81, ARCN1, MED12, MRPL47, SLC41A1, ZNF280C,
TAF9, HOOK2, RAB3IL1, NEK1, RELL2, UBFD1, KDM5A, ARFGEF2, RIPK2, PCNP, TTC27, IL31RA, TUBGCP4, XAGE5, WWP2, RBM15, SART3, ZSWIM4, TRNP1, CHTOP, CELSR3, PDLIM5, NR4A3, GDAP1, YRDC,
ZBTB21, FBXO38, OFD1, TTLL3, TAOK1, SDHD, ZBTB40, LSM3, NTNG2, OTUD7B, C6orf89, SP2, NOC3L, TTC21A, MITD1, ZNF644, SUPT4H1, ACOT9, WASHC2C, PDP2, BDP1, TESK2, PTHLH, SPNS1, U2SURP,
CCNI, FOXO3, PTP4A2, BECN1, AGPAT1, SYF2, SEPTIN12, YTHDC2, ELOC, PTPRF, HSPBAP1, UTP25, HMGXB4, LRRC8E, FKBPL, SUGT1, ZNF296, LAMTOR3, CRTAC1, SDCBP, TSSC4, AKAP8, MFSD11, PARP8, RBBP5,
COL26A1, TTC38, ARID3A, REPIN1, DXO, CDKL5, MED21, UBXN4, BRD4, CCL20, MRPL21, ZNF582, SRP72, SMNDC1, SLIT2, GLP2R, TRAPPC6B, TRIM33, UBR5, DLG5, RAB5A, CYP20A1, PEX19, MPP2, SIK3,
CNNM2, NUP35, CCNH, SIRT6, TIFA, ELL2, BTN2A1, NAALAD2, NOAZFP, SPTY2D1, ELOVL4, ESYT1, SLC41A2, TSR2, SLC26A11, TFPT, ZBED8L, MBD1, NKTR, ACHE, MRRF, SCAF8, ERCC1, LY6G6C, HACD2,
C12orf60, LBX2, MFGE8, COL27A1, MAP7D1, ELL, SLC43A3, IMP4, ERCC2, UST, QSOX2, ANKRD12, CCNT2, ZNF568, ELP3, GIGYF2, CPEB4, NVL, EMC7, C1orf52, LAMA2, TRAF3, ZNF441, NBPF26, CEBPZ,
ZNF451, CFDP1, ERP44, FNBP4, BBC3, NDUFAF5, VPS8, TERF2IP, PIGW, DDX56, SNAP29, TRAF4, CPSF7, ZC3HC1, RINT1, VAMP7, CNNM4, CRLS1, ZNF764, PAGE2, DHRS7B, TOX4, CTSS, HMGXB3, SLMAP,
DLL1, PLAGL1, SMAP1, VAT1, PDPK1, PPP1R2B, OCIAD1, MAOA, BROX, INTS12, UTP18, TMEM67, SMCR8, PAG1, PRRC2A, HOMER2, CTR9, TUBA3D, TATDN1, CTDP1, RBPJ, STYX, CFAP58, FZD6, CUX1,
LRPPRC, MYO1E, DENND5A, CEP135, POM121C, TNKS, RABGAP1, HOXA3, KIAA1671, RSRP1, SH2D3A, ARHGDIA, PTBP2, RBM25, ATP6V0A2, PTPRH, SLC37A1, PGAP1, DCAF7, LATS1, BCL7B, TP53INP2, AOC2, DDR1, EIF3C,
DNAL1, DDX43, ABCD4, TRA2A, IWS1, CACNA1G, GPR137, RAB7A, MBD4, ABI1, NLGN3, ETS1, GPATCH3, IGF2BP2, TOGARAM1, PARL, PPRC1, KLHL24, DDX20, RARG, FAM133B, TSG101, ACER3, TGM4, KIF13B,
SF1, CDIP1, ANKRD17, TMEM59, WDR73, CRISPLD2, COLQ, PIH1D2, KLF11, BUB1B-PAK6, HOXC13, TBCE, PANX1, HID1, MIER3, CTNNBL1, USP53, SIPA1L1, PRDM4, THAP1, ZFP30, CBLL1, HIVEP2, LUZP1, PHF8,
KMT5B, ATF7IP, GORAB, TIMMDC1, OSBP2, SIX4, TERF1, SLCO5A1, SLC25A13, KHSRP, ZMAT4, YES1, PPP6R3, EPOP, ELF3, MAL2, PTPN21, GMFB, FOXO4, AGO3, MFSD1, DRG2, CARD18, THUMPD2, HAUS2,
ING1, PLIN2, VWDE, YTHDC1, ORC6, CCNYL1, TMEM80, STRN3, AZIN2, ZNF280A, GOLT1A, PCSK7, NAPG, CRY1, DPH3, MMP28, ZNF689, PPP2CB, BRIX1, APBB3, C5orf34, RABGAP1L, SCN3B, GP6, KPNA1,
KIF18A, ILKAP, SERPINE1, ZNF829, SEMA6B, THBS1, PLAGL2, RAB3GAP1, CHMP1B, GGA1, PRPF6, ZNF436, ALAS1, RBPMS, ULBP2, VIPR1, GAL3ST1, VASN, BMP2K, TIPARP, GNL2, BBS1, ZMYM4, ARFGAP2, SLC7A6,
ZFP36L2, UBN1, PPP4R4, USP32, KAT5, ASMTL, EBAG9, SPRED3, LNX2, EDC3, NFAT5, NDUFA6, PCDH8, RBM3, RCHY1, HINFP, CCDC97, GOSR1, GLB1L3, GALK2, WIZ, VWF, NFIL3, LYG1, SPPL3,
SLC30A7, CCL4, XPA, PIGS, IRF2BP2, SLC38A6, MAPRE2, SPATA2, ATP6V1B2, PICK1, OSGEP, BCAS3, HAP1, PRPF39, TMEM151A, ZNF350, MORC3, NBPF10, CCDC171, PTBP1, SUZ12, NUP58, ID2, GAR1, ATP11B,
HLA-F, CCNK, RRP8, ZNF383, LARP7, SYT14, WDR83, PHF21B, MTO1, EYA1, NEMF, TMEM14C, SARM1, EYA3, ALS2, RLF, CTNS, LRWD1, MAST2, GAS2L3, KCTD2, HM13, SAA4, B4GALT3, LATS2,
ZNF621, SLFN12, UBR2, LRCH2, POPDC2, RNF185, TP53RK, PCLO, IDH3A, YTHDF3, NLRP11, YARS2, SLC2A6, FAM174A, CNOT12, SLC45A3, POU2F1, NCOA1, ARHGAP23, MCCC1, CES2, MTPN, ZSWIM5, MLH1, ZNF140,
DNAJC27, DUS3L, NFXL1, CNOT3, RARA, SUDS3, GPBP1, POLGARF, ZNF394, ZNF629, ZC3H15, RNF11, DNAJC25, RNASE1, INO80D, ZFPM1, SIRT1, CEMIP, FBXL12, UBE2B, ZNF654, UBE2D1, ARHGAP45, PEX16, DNAJC1,
TRMT13, AMMECR1L, CAMKK1, C8orf33, RAB3GAP2, FOXA3, ZNF669, SREK1, TAMM41, AZIN1, ALG5, FBRS, MAGEB2, TSC22D2, RAB21, KLF2, ZNF263, SLC12A6, METAP2, ADPRHL1, NDUFC2, ZNF134, XPC, KIRREL1, NANOS3,
ENTR1, KIF19, MYEF2, AACS, MARK4, FBXO28, COPS8, UNC93B1, RAD54L2, ETV5, PPP6R2, SDSL, SEMA4C, TRIM37, SLC9A5, NDC80, MIMS1, TET2, RFNG, MTMR9, RETREG3, CHMP5, PGRMC1, OXSR1, ZC3H14,
TMEM79, IQGAP2, GDNF, DIS3, MSANTD3-TMEFF1, FBXL20, ZNF563, CHMP4C, PHIP, FAM86B2, MKLN1, UNC5D, IL2RG, MAP3K14, GPR107, SLC25A38, ADGRV1, RPF2, NDFIP2, DCTN5, WDR62, SYNRG, SLC25A32, TRIM47, LOC102724023,
IRAK2, PPP1R42, ARL5B, ZBTB35, ZNF283, TAX1BP1, STRIP1, SLC9A2, EMC10, NPAS4, RFK, ARID4A, RIOK2, TAF1A, ARHGEF16, EMC6, TMEM259, GOLGA8B, AGAP6, POLG2, MED15, NAA60, RCOR1, PLRG1, VPS13B,
EIF2B5, EXOC1, PSMC4, BCL2L13, NSUN3, UBA2, SLTM, LRRC37A3, PATJ, ESF1, TMEM234, RAMACL, FAM193B, RERG, ZNF543, RGPD8, PSCA, NUFIP1, KDM2A, C20orf144, USP28, ELP2, PIBF1, IGSF1, CPT1A,
MAP3K13, IRF3, CRELD1, PFKP, STK17A, COPRS, ATG14, PBDC1, PITHD1, TYRO3, TET3, LRRC46, SORBS1, ARMCX5-GPRASP2, DBNDD1, RRAD, CRBN, ARHGEF12, GTF3C3, RFPL4AL1, TNFAIP2, DNAJC3, INTS2, ADRB2, LIG4,
PSMA5, TSC22D3, GPCPD1, MPZ, TOP1, ZSCAN21, ZNF44, DYNC1LI2, VCPKMT, KIN, DDB1, FGF8, KDM6A, GLRX3, CLEC1B, SRPRA, DRD2, LZTFL1, WDR19, SMN2, ZFR, TSLIG2, ABHD2, SYNE4, RPRD1B,
POLR1D, MSANTD3, ALCAM, KDM3A, EIF5A2, DCAF10, HDIP1, KIAA1586, POLR2K, ROBO1, SATB1, ZNF222, NISCH, CCDC47, SRGN, ACSBG1, ACSL3, TSC22D4, RRAGB, GAA, RICTOR, CELF1, HIPK1, MAGT1, APBA3,
EZR, VAMP2, SPOP, FBXO8, KIAA0586, SHLD3, TMEM167B, BRPF3, POLR2M, PLEKHB2, CLSTN1, TIMM23B, RTN2, CSPP1, PEAK1, AKAP17A, CFL2, TMEM260, TOP3B, C19orf47, MYO18A, B3GNT5, BAK1, ZNF442, SRSF6,
EXT1, RORA, RDH12, TIA1, ZNF554, PTPRN, CCDC120, USP33, ANAPC13, LRP12, MPZL3, ZNF226, NFKBIL1, MTMR10, ATP6V1E1, AMFR, SYN1, MGA, MAP4K5, RUNDC1, TDRP, SMDT1, EPG5, TAB2, ATAD2B,
RB1CC1, HAS3, UBN2, FKBP14, ZNF507, EML4, UBALD2, IFI30, PAXIP1, DTX3, ZFHX2, ST7L, MLLT1, WASL, ZNF776, SUMO1, OPRL1, CC2D1B, DTL, LRRC49, UBE2D3, PPP2R5E, RAPH1, APOBEC3A_B, HADHA,
RAB9A, NELFCD, PSMG2, ATP1A4, REXO5, MARK2, SCRN1, PPP1R35, ARMC10, HGS, ARL14EP, BLOC1S2, GCH1, SLC36A4, E2F4, QKI, NUFIP2, METTL2A, LRCH3, RHBDF2, KRTAP11-1, STK16, RNF19B, PEX5, RALB,
KLHL21, UROD, DNAH6, IFT46, HBA2, PLXDC1, DAB2IP, CLINT1, BPTF, RSBN1, GNL1, WASHC1, BBOF1, ZNF746, CRAMP1, CDK17, NGDN, COPA, ZEB1, CCDC57, NSA2, NSRP1, DPP8, RCE1, SEC14L1,
DGKI, TRIT1, KRABD3, NECTIN4, SDCBP2, FGFRL1, STT3B, DYRK3, ATP6V1C1, SYNGR3, BBS7, LGALSL, SRSF4, TOM1L2, MIB1, PAPOLA, EMSY, TPPP3, GDF15, PIN4, GPR146, WDFY3, QSOX1, MMS19, MPC2,
UBE2A, ELOVL7, THAP9, GTF2B, PRRC2C, BOD1, RGL2, STOM, ZCCHC14, AAMP, NME7, ESYT2, PISD, APOE, ALG12, GRN, TTC19, NSMF, ALDH9A1, B4GALT4, SDE2, QTRT2, MYNN, PUS10, CREM,
WIPF2, PRKAB2, ATG4B, PRPF3, SVIL, RALGAPA1, GNG12, SAMD8, VPS37A, ACP2, TICAM1, TMC7, GUSB, COQ2, MTMR3, VSIG2, HSPA9, GTF2F2, NDUFAF1, UPK3BL1, LRIG2, NPTN, CCDC121, CPNE4, NSUN6,
ENPP1, NR6A1, DYRK1B, CCNDBP1, AGL, NRIP3, TTLL10, NAA16, NPIPB6, TEAD4, MRPL32, PPP2R1B, HOMER1, ZFP90, TSC1, MPDU1, SEC16A, TAF1C, SH2B3, TMEM184A, PPP4R3B, PLEKHM2, ZFAT, SUB1, CDC23,
UBE2E1, TBCEL, SUGP1, ZC3H7A, AFDN, ZNF211, KCNK5, USP11, FBXL6, SRP54, CMTM6, SLC7A6OS, FAM241A, FKRP, GPATCH4, CCDC88A, PCNT, CLHC1, ARMCX3, ELF4, MTMR4, DGCR2, UBALD1, MXD1, ZSCAN12,
SEC23IP, GORASP1, RGPD5, ARMH3, USP15, SAE1, SRRM2, TCERG1, AVL9, VRK2, IL4R, MSL2, ZSWIM6, SYT12, FAM13B, MAGEA3, FBXO7, GRIK5, XAGE1A, DUSP10, WDR35, POLR2C, DPF2, SH3GL2, PDCD11,
SENP2, ZNF707, ARPC4-TTLL3, TRMT10B, GTF2F1, ZMAT3, AKAP9, TYW1B, CDKN2D, SCFD1, C1orf162, PIK3C2A, DMTF1, ZNF614, WHR1, COMMD10, ZNF473, XRN1, KIDINS220, CHN1, TTBK2, WHRN, NBPF19, SGO1, IPMK,
DUSP11, SPATS2, PAQR3, CEP63, TMPRSS9, ZNF791, HEXB, DCPH1, ADAM17, MTHFR, FAM204A, ZNF461, ZNF433, TRMT10C, STX1A, WDR20, MRPL1, MEF2A, MRPS22, CWF19L2, NUP88, FAHD1, DMXL1, NFKBIZ, PHF20L1,
RBM33, BEX4, RPP38, VPS41, RBM42, GUF1, ID4, VPS52, KIAA0408, TEAD3, PTTG1IP, DESI2, CACUL1, TCEAL9, TENT2, GABRG2, PARP16, FBXO25, AQP3, ZNF571, CRTC2, AGAP4, ADAM10, ZNF175, GHITM,
PPM1D, VDAC2, BAZ1A, TBKBP1, TOPORS, CLK3, EIF5B, MRTFA, KANSL3, PIP4K2C, PRKCH, ZNF550, LZTS3, BAHD1, COPS5, CCDC157, NEURL2, TNKS2, TANK, RFPL4A, MIER1, ZMYM6, JMJD1C, ATP5F1E, RPAP3,
IPO11, SLC6A13, SWAP70, SMTN, PPP1R13B, PSMD11, ARIH1, TP53BP2, TGDS, HNRNPM, SNX19, AAAS, WDR70, TMED5, OOEP, RBM48, HNRNPK, GORASP2, RYK, RFX5, RPS6KA1, RASGRP1, TRAFD1, MDM2, GAREM2,
PPFIA1, NCBP3, NARS2, SLC16A1, DSEL, COPB1, CYP4F2, APOOL, TBC1D32, TCP10L, AGAP9, MAPK8, G2E3, NEFH, SERPINA1, HPS5, DIAPH3, KCMF1, ZUP1, EMC1, TOR1AIP1, GANAB, FERMT2, PPP2R2D, NAA35,
CDK10, NECAP1, KMT2A, ZNF773, C2CD2L, SIRT2, CMYA5, PTPN1, HIKESHI, PLA2G6, PPP1R37, DDX5, TNXB, NPAT, MFSD8, ERCC6L2, NRAS, COPS2, NUDT9, MAFA, BANP, PTCD3, SEC31A, ZC3H4, NATD1,
FNDC3B, DUSP16, ATP6AP1, SLC35A4, NPIPB8, GCFC2, HSD17B14, NEK8, NCDN, NOP56, ACAP3, FBXW8, POU2F2, ATP1B2, PIAS3, GDF7, XRCC4, WDR48, SIAH1, ZNF136, SNAP23, C1S, TBC1D22A, GCLC, FLVCR1,
TRAIP, MRNIP, EMC8, LTB, NUDT17, ATF5, SLC4A11, HOXA7, TMEM101, NCOA5, TOLLIP, TBC1D17, SYAP1, TM9SF4, MOB1B, DENND3, TULP4, GGT7, RNF13, PROC, HACD1, MAPKBP1, HBEGF, KIAA0753, SHC2,
ISG20, PLAAT1, ASB7, PLEKHH2, SRBD1, ACTA2, SLC19A2, CLIP3, ZNF426, ARMCX1, FOXP4, ESCO1, ACRBP, HOXA9, ACBD3, CNOT2, FGF18, TPM2, RFX3, SGTA, SH3BGRL2, ACVR2A, RC3H1, ZNF682, MCU,
MSX1, TNFSF9, GGNBP2, NACA, COX19, GABARAPL2, BICRA, ZNF778, RAB11FIP3, CACNB1, SEC11C, ANKRD13A, MTG2, HMGCS1, CGB1, CCDC186, TRIM9, FBXW9, CRYM, ING3, ZNF613, YY1, HCFC2, BRD8, NMD3,
ELOF1, RBM19, RAPGEF3, WDR44, CCNJ, AMBRA1, ACTG2, FBXO48, EGF, CD40, AK6, UTP15, SNRNP27, TRIM44, FOXJ3, CGB3, CCND2, RP9, ZNF256, MBIP, LEAP2, RAB29, DNAJB6, CCNT1, ARRDC3,
YIF1A, NUDT4, ZMYM5, TUT7, SKIL, SNAP25, POLK, TMEM200B, LYST, TRIO, PPIH, EPB41, ZNF670, SRC, ZDHHC2, ZGLP1, NUDCD3, REV3L, HELZ2, SLC49A4, GGH, TMEM43, SMAP2, CDC37L1, USP38,
ZNHIT6, STAG3, SULT1A1, STK26, ATAD1, THADA, TRMO, NDUFAF7, MITF, LAMP2, AP4E1, SNX11, SENP6, EIF4EBP3, TCF12, ZNF438, AKAP10, TMEM63C, RNF145, KHDRBS1, FRA10AC1, CHORDC1, FASTKD3, SERPINB8, APH1A,
MAP3K8, KLHL15, TAF1, WDSUB1, DHX40, XDH, ARHGEF2, GPNMB, IRF8, TMEM87A, SCMH1, CLTC, OGFOD1, RMP64, IST1, JAG1, CASKIN2, NUDT16L1, HMBOX1, ZNF850, FGF13, PAWR, PLEKHO2, FTCD, NEDD4L,
PLEKHA3, NOL11, ZBTB38, CAMSAP2, PRKAR1A, RAB8B, ZDHHC21, SNIP1, DIS3L, PRKAG1, ZMAT5, ARF6, APOM, DDX1, CLDND1, ALG13, ZNF484, ESRRB, ADRA2C, AP3M1, ABHD5, ZNF143, RC3H2, CAAP1, HBA1,
GATAD2B, GPN3, RNF111, RFX1, BTN2A2, NT5C3A, CCNL2, CRK, GCC2, RASGRF1, C7orf57, ARHGAP26, OPN3, CHMP2A, EIF4E, TTLL7, TAPT1, ATP8B2, PPM1E, AHI1, TRPM7, PIGG, GGPS1, ATXN2L, CRYBB2,
LARS2, ATAD3B, TMEM126B, C2CD3, PNRC2, MED26, TRIML2, NPIPB15, FBXO30, KYAT3, MCPH1, TMEM161B, TOP3A, MAN2B1, NUP153, NUP54, SMARCC1, MTMR2, ZNF540, EEA1, PRDM1, ZRANB1, STAU1, OS9, KRT34,
CORO7-PAM16, EIF3M, BCL6, TPR, TMEM217, MYL12B, HNRNPLL, CHRFAM7A, CCDC59, ZNF672, LRRC8B, DCAF17, RANGAP1, TMEM200A, ZNF420, PTPN2, TMEM184B, PIGH, PAXBP1, BLZF1, FAF2, CYCS, DHX34, FBRSL1, ZNF569,
HAT1, CREBL2, CDADC1, MPC1, ACSF2, ZNF184, PYROXD1, MBTD1, CHD3, RO60, MYCT1, HSPA4, NOL8, MEX3D, SPRED1, WDR47, RMND1, KLF5, POLI, M6PR, CEP112, NAPB, OLFM1, MGST2, ZBTB43,
BCL2L2-PABPN1, COBLL1, TMEM131, CIC, MLXIP, ETV4, PCGF1, TRIM15, SLC25A33, BORCS7, FAM8A1, SGSH, CNN1, CLCF1, PUS7, MAGEA4, COQ8B, LZIC, SCAMP4, PPP1R15B, BAG6, TEP1, ASXL2, GOLT1B, MAPKAPK5,
UIMC1, PGPEP1L, RYBP, RGS20, TBC1D23, ASPHD1, RAD18, GZF1, MAP2K1, DENND4B, TUBA3E, RNF2, SMIM7, AP1B1, LIN52, UBXN7, ITM2B, ZNF416, EIF2AK3, COG2, GUCA1B, KANSL2, ICA1L, EIF2B4, CREBZF
